Gene set: NQO1
Species: Homo sapiens
Database: Harmonizome dataset LINCS L1000 CMAP CRISPR Knockout Consensus Signatures
Description: NAD(P)H dehydrogenase, quinone 1. This gene is a member of the NAD(P)H dehydrogenase (quinone) family and encodes a cytoplasmic 2-electron reductase. This FAD-binding protein forms homodimers and reduces quinones to hydroquinones. This protein's enzymatic activity prevents the one electron reduction of quinones that results in the production of radical species. Mutations in this gene have been associated with tardive dyskinesia (TD), an increased risk of hematotoxicity after exposure to benzene, and susceptibility to various forms of cancer. Altered expression of this protein has been seen in many tumors and is also associated with Alzheimer's disease (AD). Alternate transcriptional splice variants, encoding different isoforms, have been characterized. [provided by RefSeq, Jul 2008] (NCBI Entrez Gene Database, 1728)
Link: https://ncbi.nlm.nih.gov/gene/1728
Set type: gene perturbation
Association: gene-gene associations by differential expression of gene A following perturbation of gene B
Measurement: gene expression by L1000 assay

Increased expression (250):
CASP10, RPS4Y1, ZNF589, PCP4, MDK, KLK11, GNAS, CFB, KANK1, NEFH, HOPX, TGM2, KLK10, C3, ASS1, MGLL, SPON1, A2M, LGALS3BP, NES, SNAP25, IFI27, PLA2G2A, LCN2, DLK1,
MT1E, MGP, ACTC1, LAMP3, CLIC5, GPX3, TM4SF1, GRIA2, LUM, FOLR1, SPRY1, ABLIM1, PODXL, DKK3, CNTN1, PTN, EFNB2, CCL20, NCAM1, IGFBP2, AKR1C3, SST, SPRY2, ALDH1A2, TFPI2,
SFRP1, NRCAM, OLFM4, ADI1, LGALS1, TUBB2A, FILIP1L, ELK3, CD38, GSTP1, PLAT, CFI, DPP4, RNASE1, GPC3, DACH1, COLEC12, MFAP5, ISLR, DNAJB6, ARID4A, LGR5, GGT1, RASIP1, PRUNE2,
EFNA1, OGN, MFAP2, TRIP6, ASRGL1, TLK2, TAC1, RELN, PDLIM3, MALL, AGT, AHNAK2, TSPAN12, MKNK1, NXN, TNFSF10, CHODL, C1R, PDZK1IP1, AZGP1, SMAD7, TNFRSF17, DUOX2, CAVIN1, ARHGEF3,
PTGIS, SASH1, REXO2, ADAMTS5, ABCA8, PDZRN3, SMTN, MMP7, RRBP1, C1QA, PDLIM4, COX7A1, POU2AF1, LOC283683, MSLN, LIPG, TMEM35A, DCN, QPCT, RHOBTB3, CPM, PELI1, IKBKE, FBLN5, MX1,
CHST2, PDGFRA, EPB41L3, PLXNA2, ADGRL2, TENM1, STON1, PTGDS, FRMD4B, TMEM176B, MFNG, SORBS1, DES, ACP2, ITIH5, NBL1, PTPRD, SORBS2, FEZ1, PNKP, MRPS16, NID1, MMP3, CSRP2, MPPED2,
SCD5, VSNL1, DIXDC1, JCHAIN, ZFPM2, BEX1, PLAAT3, CHN2, PDZD2, PTPRN2, TPPP3, VWF, GPRC5B, OLFML2A, SERPINA3, SLC7A1, FXYD5, NMU, LYVE1, IFI6, DEPTOR, FMOD, PLD3, ZBTB10, CDH5,
STMN2, DOCK9, PTP4A3, EML3, REG1B, IGF1, TUBB2B, KCNAB1, KDM5D, KCNJ16, PDE4A, WARS1, NKX2-1, KCNK3, RFTN1, MYH11, VGLL4, TMOD1, OSBPL10, BST2, HCLS1, PLPP3, PUF60, CRK, PRMT1,
CLEC2B, PPP2R5E, CADM1, SFN, APOB, CDH3, COL4A2, ARHGDIB, EIF5A, TSPAN8, ATP1A2, PPP1R13B, JUNB, REG3A, TNXB, KLK5, ETS2, DEFA5, NPY, CD53, NSG1, ITGA7, ZEB1, NDRG4, ZBTB38,
BMP2, SYNM, SERPINB2, MYL4, ITGB4, RNF43, OGDH, ATP6V1D, SPARCL1, DCHS1, BIK, SINHCAF, APOD, AP2M1, EPHB2, ATF3, HEPH, LAMA2, IL6, PFKFB3, IL32, HLA-A, SFTPA2, ATP1B3, ZIC1

Decreased expression (249):
CSTA, S100P, TCN1, MNDA, BANK1, RRM2, GSTM3, VCAM1, NBPF10, PF4, XIC, CEACAM6, ANXA10, SKAP2, CFD, EFHD1, PPP3CA, ABHD4, CA2, MPO, NOTCH2NLA, CLC, DHRS2, NRGN, IL7R,
CCR7, GCA, ELANE, CHPT1, CNPY3, TCL1A, ME2, STEAP1, F5, HACD3, HOXC6, CLEC4A, APOBEC3B, MGAM, ARNT2, TOX3, CAMK2N1, PLA2G4A, HOXC10, DSE, SELL, RPA3, MS4A3, CLU, HBD,
PAK1, MID1IP1, CRELD2, CLEC5A, F13A1, COL11A1, TLR2, CETN2, MBOAT7, SIRT3, ABCD3, FOXC1, CRISP3, ADAM28, SULT1A1, PAPSS2, SLC4A1, PPBP, XPO7, CDH11, KYNU, STEAP3, RNASE2, CANX, PITX3,
HAL, KRT81, ABCC3, ITM2C, PDE8A, NVL, LEPROTL1, FPR1, RCN2, CLEC7A, NFATC3, TWSG1, GLUD2, F2RL1, MAMLD1, MS4A1, CSF3R, GTPBP8, DAZAP2, LYST, FGFR2, FCER1A, RETN, CHN1, APEX1,
G3BP1, PHTF2, CTBS, TFRC, CST3, FCN1, PIP, THBD, SLC22A4, CD19, NFKBIE, LYZ, FCGR3B, AHSP, REEP5, SH3YL1, CYP4F3, SPIB, CD72, ASXL2, PGAM1, GLUL, PRTN3, SORL1, SET,
MAGEA3, GMDS, LANCL1, MACIR, SKIC8, IFI30, CAPRIN1, ALAS2, RPS26, HCK, IKZF1, HBB, SLC1A4, BLNK, FCMR, TYMS, NPTXR, HSPD1, AKAP9, SCGB2A2, TBL1X, VEGFA, RAB32, DYNLT1, SLC25A37,
PBK, KDM6A, COL10A1, CYP26B1, PRKACB, NOTCH3, CCN3, SLC2A10, MRS2, RADX, TNFAIP6, LRRFIP1, CLEC1B, KIF2C, TBL1XR1, USP46, PRR4, ITPR1, LIN7A, PIK3CD, TKTL1, KIF23, PAX5, TMEM50B, UNC119B,
ACD, MUC5AC, PRB3, VPS28, ANG, PDLIM1, AZU1, SLC31A2, ATP8B1, IARS2, APMAP, DEFA4, NMD3, PADI4, NUDT3, RLN2, IMPA2, LTBP1, CPA3, STATH, IL18RAP, TRAM1, GPR65, USP10, DMXL2,
ABHD10, ADGRE2, SLC39A6, ENPP1, KRT19, OPN3, SLC19A2, SRP72, NREP, DAD1, ALDH5A1, S100A2, SLC27A2, BCAR3, PEX3, SYBU, BPGM, SH2D4A, RLIG1, FYB1, ADAM8, ACAT2, USO1, AMPD2, OLFML2B,
ZNF467, PAICS, CPB1, KCNJ15, BLVRB, CCT4, ERO1B, ZNF200, CCL15, HNRNPA1, NFE2, ANPEP, HILPDA, NELL1, PRC1, ASPH, EEF1E1, PTPN13, MYBL1, B3GALNT1, IBSP, TASL, DCTPP1, SLC14A1
